Set: CDH3
Species: Homo sapiens
Database: Harmonizome dataset LINCS L1000 CMAP CRISPR Knockout Consensus Signatures
Description: cadherin 3, type 1, P-cadherin (placental). This gene is a classical cadherin from the cadherin superfamily. The encoded protein is a calcium-dependent cell-cell adhesion glycoprotein comprised of five extracellular cadherin repeats, a transmembrane region and a highly conserved cytoplasmic tail. This gene is located in a six-cadherin cluster in a region on the long arm of chromosome 16 that is involved in loss of heterozygosity events in breast and prostate cancer. In addition, aberrant expression of this protein is observed in cervical adenocarcinomas. Mutations in this gene have been associated with congential hypotrichosis with juvenile macular dystrophy. [provided by RefSeq, Jul 2008] (NCBI Entrez Gene Database, 1001)
Link: https://ncbi.nlm.nih.gov/gene/1001
Set type: gene perturbation
Association: gene-gene associations by differential expression of gene A following perturbation of gene B
Measurement: gene expression by L1000 assay

Increased expression (248):
HSPA1A, CA2, KRT14, TFPI2, SERPINB2, VAV3, NT5E, LYN, FOLR1, AZU1, STC2, SLPI, ELANE, GADD45A, PRSS21, SNAI2, TNFAIP3, S100A8, RIPK2, CRYAB, CXCL8, KYNU, SCGB2A1, INHBA, PRTN3,
SOD2, SPRED2, YTHDF1, TARBP1, ATP1A1, SAT1, APOBEC3B, TNFAIP6, SOX9, HTRA1, MARCKS, LCP1, RNF167, IL1B, TSPYL5, CCL20, KRT17, RNASE3, ALOX5AP, BASP1, S100A9, ATF3, REEP5, TXLNA, KLK11,
THBS1, PERP, RGS4, EIF2S3, ADAMTS1, KLK10, TSPAN8, IRS2, ARMCX3, ZFP36, VTCN1, NPIPB3, CTSG, DEFA4, RGCC, DMAC2L, PTP4A1, BPI, NVL, ODC1, RFTN1, CXCL5, PPP1R15A, MDM2, KCTD12,
CASP2, CITED2, LCN2, MLLT11, GRAMD2B, KRT15, NRAS, KLF9, ARHGEF2, CEACAM8, TM4SF1, TRPM4, KRT5, CHI3L1, LITAF, JUNB, FRS2, DEFB1, AQP3, OLFML2A, CALCA, SGK1, CEBPB, SPRY2, MAFF,
TENT5A, JAG1, PER1, BCL2A1, BMP2, SOCS2, SERPINB1, CAB39, NDRG2, LAMB3, FGF1, CD74, H2BC5, MARCHF6, CHAC1, PITX3, HMOX1, DNAJA1, MXRA8, TIMP3, PTGES, MMP8, MS4A3, CYBB, PARP8,
ARMCX6, SLC2A3, TUBA4A, IER5, NEO1, IL1RN, CDK14, DSP, TESC, CAPN1, TIPARP, PI3, CPE, ZNF281, TBXA2R, RFC5, CLEC11A, PTK2B, MFAP3L, GNG11, PLEK, SLC2A5, COCH, NFE2L2, SLC38A2,
JMJD6, RELB, TIMM22, IVNS1ABP, FAM107A, H2AC6, DNAJB2, AOC1, CX3CR1, DNM1L, SWAP70, PMP2, SGPP1, ELF4, CDKN1A, MAFB, PMAIP1, RRP12, PDE4B, SORT1, ABHD6, PFDN6, GADD45B, SATB2, DIPK1A,
HLA-DQA1, BEX4, XBP1, ZC3H12A, MYO1B, BAX, RGS16, FOXC1, MMP9, WWC1, CST7, RGS1, CMTM6, MPC1, RAB29, PTPRK, RIPK4, PRRG4, ASS1, SSR3, VAMP2, LYRM2, CRLF1, ADD3, B4GALT1,
TSPO, MXI1, RPL26L1, EHF, INPP4B, CHKA, EGR1, FN1, RALA, ACOT9, SS18, TP53BP2, CAPN3, ALCAM, OSTF1, PILRB, ACTR2, KRT16, PIP4K2C, ATP5PB, ADM, THBD, BBOX1, LIF, NEAT1,
KLHL21, AK2, SCP2, NCF1C, RTCA, PTPRE, GOLT1B, ASCL1, LGR5, ADK, RNFT1, NR4A2, PIK3R1, CHD7, TGFA, RGS2, PABPC4, ATP6V0E1, CRISP3, MMP7, PEG10, HAS1, NDC1

Decreased expression (249):
ALDH1A1, RPS4Y1, BMP4, PBX1, HOXB2, AGR2, SLC6A8, SELENOP, FGFR1, TCIM, MYO5C, GPX2, SUB1, GSTA4, VWF, CRIP1, TMSB15A, CPA3, PLA2G2A, GAPDH, LCK, DDHD2, IFITM1, LEF1, NEBL,
SERPINB9, CDCA4, CDH3, HEATR1, IGF1, DACH1, SFRP1, CETN2, AKR1C3, PCNA, LYZ, OAS2, MDFIC, MAN1C1, BAMBI, PTGIS, DEFA5, EIF1AY, TFF1, VPS72, HERC5, PCGF2, MTCL1, SELL, FCER1A,
BDH1, RAB15, CLU, HPGD, AQP1, POLR1D, HOXB6, SCNN1A, CHRDL1, ADH1B, NTS, TST, SEMA3C, NANOG, MMP2, MCUB, IL13RA2, ALDH2, IL7R, CFI, SFTPC, MICU2, DLK1, ACACA, MX1,
GINS2, TNFSF10, TSPAN13, CCR2, ECI2, AKR7A2, ARID4A, SCGB1A1, COL14A1, HMGCS1, SFTPA2, HYOU1, NPTX2, SPARC, PCCA, AMPH, COL1A2, SERPINA1, PTPRN2, SPON1, CTSH, CCL19, AKR1B10, PAFAH1B1, SDC1,
PDGFA, UNG, UFM1, NID1, EVL, KDM5D, PIN1, GIMAP4, RNASE1, ADIPOQ, TRIM14, PCK1, MERTK, ENPP2, FGF9, IL33, DPYSL3, LAMA4, CD36, AZF1, C7, TPBG, FLI1, GATA2, PRR5,
EPHB2, CDH1, DCPS, ENO2, CHN2, REG3A, IFIT1, EIF4G1, NDN, TYMS, CDC20, GIMAP6, CRIP2, CNR1, CDH2, GPR171, CFH, ACD, RNF144A, PON2, ITK, HNRNPA3, AKR1C1, CLSTN1, EPB41L3,
DSTN, FANCL, NDNF, FOXG1, DCPH1, DST, MRPS30, TNNT1, SKIC8, AOC3, CEP170, SAP18, DHRS11, CEACAM5, SETMAR, SNRPB, SEMA4D, USP48, IFT81, MDK, PIP4K2B, MAMLD1, CAMK2N1, SPAG16, LACTB2,
RGS5, SLC2A10, CADPS2, PLAT, CPQ, CERK, RBPMS, L1TD1, SFTPD, PIK3C2B, FBP1, DNTT, MRTFB, FKBP11, IMPA2, FBL, PCSK5, COL5A2, CCNB2, FBXL7, H2AX, CAVIN2, JAM3, RHOT1, RAB11A,
IRF2, CRYBG1, TPD52, CDO1, CTSK, COTL1, OAS1, NPM3, DGLUCY, CPVL, PGD, COPS7A, IFIT5, PSMB3, NT5DC2, POR, THY1, KDM3A, ACSF2, SIAH2, SACS, C1orf115, BGN, WNK1, HOPX,
GNAO1, SORD, ITGA8, DSE, FXYD3, KMT2A, NMT2, ELK3, DIO2, F5, TRIP13, FKBP1B, CILP, EDN3, MAST2, MYH10, MEOX2, PADI3, AZGP1, ASPH, NFE2L3, NIPSNAP2, AKR1C2, KRT18
